BRD-K02708799_GSK-1059615_BT20_24_h_0.37_um
Homo sapiens, Harmonizome dataset LINCS L1000 CMAP Signatures of Differentially Expressed Genes for Small Molecules

Set type: small molecule perturbation
Association: gene-small molecule associations by differential expression of gene following small molecule perturbation
Measurement: gene expression by L1000 assay

Increased expression (124):
ENPP2 MAGED2 SELENOP CXCL3 RBP1 RTN2 NCOA2 H2AC6 MT1G IGFBP7 KIF14 PDZK1 SLC38A2 IFI6 HECA SOD2 ACKR3 COL3A1 RNASE1 SEZ6L2 STAT6 AKAP8L HSD17B11 WDTC1 KLHDC2
SMAD3 MT1E FOXO4 TXNIP TANK MT1X GALNT6 GATM KLF9 TSC22D3 VCAN MFAP2 MVP GCC2 CA11 FKBP1B GPX3 BST2 NOTCH2NLA CCNG2 H2BC5 TMEM50A ARMCX1 MTSS1 IFITM1
SAT1 ASPM LGALS1 GRB7 PIK3IP1 INSR SH3BGRL MT1F F13A1 TNFSF10 CDKN1B GSDMB IRS2 SYNE2 POSTN YPEL5 CITED2 ALDH1A3 CCL20 PLAGL1 HCLS1 CFLAR ABHD4 TPBG SOX4
LMO2 1060P11.3 H2BC21 PTGES LGALS8 CCDC28A TFF1 CDK19 GABARAPL1 KLHL24 WDR45 APOD GLUL AZGP1 SST ADD3 NBR1 RNASE4 RBM47 N4BP2L2 MYO6 STON1 ISYNA1 IFITM2 RALGDS
RETREG3 LRP10 MT1H CFB HBP1 ERBB3 ANO1 HLA-DPA1 DEPP1 H1-2 RAMP1 MT1M FOXN3 INPP4B QPRT PDZK1IP1 CYTH1 CRIP1 CSTA MT1HL1 RSRP1 LCN2 TMT1A PLCB1

Decreased expression (107):
ACAT2, ADM, AGR2, AK1, AK4, AKR1B10, AMIGO2, ANXA3, ATP1B1, ATP2B1, BNIP3, CAVIN1, CD24, CDC25A, CDC45, CDC6, CDK4, CSE1L, CSRP1, CYCS, DDX17, DHCR24, DHCR7, DKC1, ELAVL1,
ENC1, ENO1, FABP5, FASN, FLNA, FLRT3, FOSL1, GADD45A, GGCT, GINS2, GNA11, H2AX, HMGCS1, HOMER1, HSPD1, IGFBP2, IGHD, IGHM, IGKC, IGKV1-5, IGL, IGLJ3, IGLV2-23, IGLV3-19, JUN,
KAZN, KLF4, KRT13, KRT18, LAPTM4B, LGALS3, MCM10, MCM3, MCM6, MICAL2, MME, MMP12, MOCOS, MRPL12, MRPL3, MTHFD1, MYBL2, NEFL, NOC3L, NOLC1, NOP16, NOP56, NTRK2, ODC1, PAICS,
PFKP, PGM1, PHLDA2, PLOD2, PMP22, PNP, PPARG, PPP1R3C, PRKACB, RANBP1, RBM3, RFC2, RPP40, RRM2, RRS1, S100A2, S100A7, SFN, SLC2A1, SRPRB, TFRC, TIPIN, TLCD3A, TPM1, TSC22D1,
TYMS, WARS1, WDR3, WSB2, YWHAE, YWHAH, ZYX
